CRCGN016_MCF10A.TP53.M_24H:L18
Homo sapiens, Harmonizome dataset Carcinogenome Chemical Perturbation Carcinogenicity Signatures

1,2-dichloropropane 11.03 um perturbation at 24 h in MCF10A.TP53.M (Carcinogenome)

Set type: small molecule perturbation
Association: gene-small molecule perturbation associations by differential expression of gene following small molecule perturbation
Measurement: gene expression by L1000 assay

Increased expression (133):
- TBX2 (T-box transcription factor 2)
- HBA1 (hemoglobin subunit alpha 1)
- HSD17B11 (hydroxysteroid 17-beta dehydrogenase 11)
- PRKX (protein kinase cAMP-dependent X-linked catalytic subunit)
- HBB (hemoglobin subunit beta)
- FZD7 (frizzled class receptor 7)
- ANKRD49 (ankyrin repeat domain 49)
- OXSR1 (oxidative stress responsive kinase 1)
- ZNF134 (zinc finger protein 134)
- PEX12 (peroxisomal biogenesis factor 12)
- CTNNAL1 (catenin alpha like 1)
- TLCD3A (TLC domain containing 3A)
- LIMD1 (LIM domain containing 1)
- RNMT (RNA guanine-7 methyltransferase)
- SCAF8 (SR-related CTD associated factor 8)
- PRB4 (proline rich protein BstNI subfamily 4)
- EPM2AIP1 (EPM2A interacting protein 1)
- SLC38A6 (solute carrier family 38 member 6)
- ASF1A (anti-silencing function 1A histone chaperone)
- EAPP (E2F associated phosphoprotein)
- FOXJ1 (forkhead box J1)
- MACIR (macrophage immunometabolism regulator)
- ADPRM (ADP-ribose/CDP-alcohol diphosphatase, manganese dependent)
- HLA-DRA (major histocompatibility complex, class II, DR alpha)
- SPA17 (sperm autoantigenic protein 17)
- SYNGAP1 (synaptic Ras GTPase activating protein 1)
- F8 (coagulation factor VIII)
- EP400 (E1A binding protein p400)
- ADORA3 (adenosine A3 receptor)
- ENTPD3 (ectonucleoside triphosphate diphosphohydrolase 3)
- ZNF556 (zinc finger protein 556)
- NSUN3 (NOP2/Sun RNA methyltransferase 3)
- MAD1L1 (mitotic arrest deficient 1 like 1)
- PJA2 (praja ring finger ubiquitin ligase 2)
- PRX (periaxin)
- ASTE1 (asteroid structure-specific endonuclease 1)
- KATNA1 (katanin catalytic subunit A1)
- FGGY (FGGY carbohydrate kinase domain containing)
- ALDOC (aldolase, fructose-bisphosphate C)
- ZNF510 (zinc finger protein 510)
- NR1D2 (nuclear receptor subfamily 1 group D member 2)
- CADM1 (cell adhesion molecule 1)
- ZNF443 (zinc finger protein 443)
- LILRB1 (leukocyte immunoglobulin like receptor B1)
- RPS6KC1 (ribosomal protein S6 kinase C1)
- PLCD1 (phospholipase C delta 1)
- CHMP1B (charged multivesicular body protein 1B)
- SPAG4 (sperm associated antigen 4)
- CD40LG (CD40 ligand)
- NCK1 (NCK adaptor protein 1)
- TNFSF8 (TNF superfamily member 8)
- PPARG (peroxisome proliferator activated receptor gamma)
- TESC (tescalcin)
- SRR (serine racemase)
- NRBF2 (nuclear receptor binding factor 2)
- DRC9 (dynein regulatory complex subunit 9)
- KIF5C (kinesin family member 5C)
- APH1B (aph-1B gamma-secretase subunit)
- ZC3H14 (zinc finger CCCH-type containing 14)
- CEND1 (cell cycle exit and neuronal differentiation 1)
- SRBD1 (S1 RNA binding domain 1)
- ETV4 (ETS variant transcription factor 4)
- ATRIP (ATR interacting protein)
- FKBP14 (FKBP prolyl isomerase 14)
- SMIM41 (small integral membrane protein 41)
- SERF1A (small EDRK-rich factor 1A)
- PRKCH (protein kinase C eta)
- ZNF124 (zinc finger protein 124)
- NPAT (nuclear protein, coactivator of histone transcription)
- ZNF226 (zinc finger protein 226)
- ZNF222 (zinc finger protein 222)
- PIERCE1 (piercer of microtubule wall 1)
- GNAI1 (G protein subunit alpha i1)
- GMDS (GDP-mannose 4,6-dehydratase)
- PAQR6 (progestin and adipoQ receptor family member 6)
- RXYLT1 (ribitol xylosyltransferase 1)
- TSPAN1 (tetraspanin 1)
- ZNF195 (zinc finger protein 195)
- PER3 (period circadian regulator 3)
- GK (glycerol kinase)
- CAV3 (caveolin 3)
- ACP6 (acid phosphatase 6, lysophosphatidic)
- CASP4 (caspase 4)
- TLR4 (toll like receptor 4)
- PTGIR (prostaglandin I2 receptor)
- ANKRD17 (ankyrin repeat domain 17)
- GPC3 (glypican 3)
- CTSO (cathepsin O)
- GNA15 (G protein subunit alpha 15)
- FOXRED2 (FAD dependent oxidoreductase domain containing 2)
- PCDHGA10 (protocadherin gamma subfamily A, 10)
- POLE (DNA polymerase epsilon, catalytic subunit)
- TCEAL1 (transcription elongation factor A like 1)
- ACYP2 (acylphosphatase 2)
- GSTZ1 (glutathione S-transferase zeta 1)
- GIN1 (gypsy retrotransposon integrase 1)
- SERINC5 (serine incorporator 5)
- GRAMD1B (GRAM domain containing 1B)
- CA8 (carbonic anhydrase 8 (inactive))
- NTM (neurotrimin)
- NME5 (NME/NM23 family member 5)
- TOM1L2 (target of myb1 like 2 membrane trafficking protein)
- THAP1 (THAP domain containing 1)
- PDCD1 (programmed cell death 1)
- F8A2 (coagulation factor VIII associated 2)
- COL6A3 (collagen type VI alpha 3 chain)
- HCFC1 (host cell factor C1)
- TRIM66 (tripartite motif containing 66)
- SGCB (sarcoglycan beta)
- IFT46 (intraflagellar transport 46)
- UTRN (utrophin)
- PGCKA1 (PDCD10 and GCKIII kinases associated 1)
- ATF7IP2 (activating transcription factor 7 interacting protein 2)
- MPHOSPH9 (M-phase phosphoprotein 9)
- PTPRZ1 (protein tyrosine phosphatase receptor type Z1)
- TENT5A (terminal nucleotidyltransferase 5A)
- SLC25A14 (solute carrier family 25 member 14)
- DLEC1 (DLEC1 cilia and flagella associated protein)
- CD5 (CD5 molecule)
- TMEM231 (transmembrane protein 231)
- ZBED5 (zinc finger BED-type containing 5)
- CXCL2 (C-X-C motif chemokine ligand 2)
- PALB2 (partner and localizer of BRCA2)
- MYO5C (myosin VC)
- IL3RA (interleukin 3 receptor subunit alpha)
- TGIF1 (TGFB induced factor homeobox 1)
- DNTT (DNA nucleotidylexotransferase)
- ATXN7L1 (ataxin 7 like 1)
- MCCC2 (methylcrotonyl-CoA carboxylase subunit 2)
- RPH3A (rabphilin 3A)
- TBC1D5 (TBC1 domain family member 5)
- DCUN1D1 (defective in cullin neddylation 1 domain containing 1)
- TAF7 (TATA-box binding protein associated factor 7)

Decreased expression (88):
- TNIP1 (TNFAIP3 interacting protein 1)
- TES (testin LIM domain protein)
- AKR7A2 (aldo-keto reductase family 7 member A2)
- HAT1 (histone acetyltransferase 1)
- SLC5A6 (solute carrier family 5 member 6)
- COTL1 (coactosin like F-actin binding protein 1)
- JMJD6 (jumonji domain containing 6, arginine demethylase and lysine hydroxylase)
- CHIC2 (cysteine rich hydrophobic domain 2)
- TUBA4A (tubulin alpha 4a)
- CAB39 (calcium binding protein 39)
- GADD45B (growth arrest and DNA damage inducible beta)
- KRT14 (keratin 14)
- RPL38 (ribosomal protein L38)
- ARL2 (ARF like GTPase 2)
- CLPX (caseinolytic mitochondrial matrix peptidase chaperone subunit X)
- LSM8 (LSM8 homolog, U6 small nuclear RNA associated)
- EIF3L (eukaryotic translation initiation factor 3 subunit L)
- UBA52 (ubiquitin A-52 residue ribosomal protein fusion product 1)
- MXRA7 (matrix remodeling associated 7)
- AKR7A3 (aldo-keto reductase family 7 member A3)
- IGFBP7 (insulin like growth factor binding protein 7)
- SARS1 (seryl-tRNA synthetase 1)
- USP3 (ubiquitin specific peptidase 3)
- NOP53 (NOP53 ribosome biogenesis factor)
- DYNC1I2 (dynein cytoplasmic 1 intermediate chain 2)
- RPL10A (ribosomal protein L10a)
- SUPV3L1 (Suv3 like RNA helicase)
- RPS5 (ribosomal protein S5)
- HOXA5 (homeobox A5)
- CAPZA1 (capping actin protein of muscle Z-line subunit alpha 1)
- RPL19 (ribosomal protein L19)
- STAT1 (signal transducer and activator of transcription 1)
- RPLP2 (ribosomal protein lateral stalk subunit P2)
- GPR18 (G protein-coupled receptor 18)
- CYB5R3 (cytochrome b5 reductase 3)
- ISCU (iron-sulfur cluster assembly enzyme)
- LINC02762 (long independently transcribed non-coding RNA 2762)
- DNAJA3 (DnaJ heat shock protein family (Hsp40) member A3)
- ARPC2 (actin related protein 2/3 complex subunit 2)
- NDUFS1 (NADH:ubiquinone oxidoreductase core subunit S1)
- CCDC69 (coiled-coil domain containing 69)
- NFE2L1 (NFE2 like bZIP transcription factor 1)
- RPL18A (ribosomal protein L18a)
- FSTL1 (follistatin like 1)
- BASP1 (brain abundant membrane attached signal protein 1)
- RHBDF2 (rhomboid 5 homolog 2)
- CS (citrate synthase)
- SLC3A1 (solute carrier family 3 member 1)
- MSMO1 (methylsterol monooxygenase 1)
- RPL3 (ribosomal protein L3)
- DDX41 (DEAD-box helicase 41)
- NUAK2 (NUAK family kinase 2)
- RPL18 (ribosomal protein L18)
- RPL4 (ribosomal protein L4)
- PFKM (phosphofructokinase, muscle)
- PACSIN2 (protein kinase C and casein kinase substrate in neurons 2)
- HLA-E (major histocompatibility complex, class I, E)
- IER5 (immediate early response 5)
- MT1X (metallothionein 1X)
- MMADHC (metabolism of cobalamin associated D)
- MCM6 (minichromosome maintenance complex component 6)
- ATP5F1E (ATP synthase F1 subunit epsilon)
- SLC7A5 (solute carrier family 7 member 5)
- COA3 (cytochrome c oxidase assembly factor 3)
- MGRN1 (mahogunin ring finger 1)
- KHDC4 (KH domain containing 4, pre-mRNA splicing factor)
- MRPL33 (mitochondrial ribosomal protein L33)
- GATAD2A (GATA zinc finger domain containing 2A)
- SEC62 (SEC62 preprotein translocation factor)
- RPL29 (ribosomal protein L29)
- RARS1 (arginyl-tRNA synthetase 1)
- SERPINB2 (serpin family B member 2)
- ATP5PD (ATP synthase peripheral stalk subunit d)
- RPL36A (ribosomal protein L36a)
- PLP2 (proteolipid protein 2)
- CCDC51 (coiled-coil domain containing 51)
- S100A14 (S100 calcium binding protein A14)
- RND3 (Rho family GTPase 3)
- MRPS2 (mitochondrial ribosomal protein S2)
- COX6C (cytochrome c oxidase subunit 6C)
- IRF8 (interferon regulatory factor 8)
- THAP4 (THAP domain containing 4)
- ARHGAP8 (Rho GTPase activating protein 8)
- IARS2 (isoleucyl-tRNA synthetase 2, mitochondrial)
- ATP6V0A4 (ATPase H+ transporting V0 subunit a4)
- TM9SF3 (transmembrane 9 superfamily member 3)
- UQCR11 (ubiquinol-cytochrome c reductase, complex III subunit XI)
- SCRIB (scribble planar cell polarity protein)
